Organism: Mus musculus
Source: Enrichr library RNAseq Automatic GEO Signatures Mouse
Set type: genes differentially expressed between conditions of a GEO RNA-seq study

Up-regulated or higher (250):
4930438A08Rik, Abhd14b, Agtrap, Ahcy, Alg8, Ankib1, Aoah, Apex1, Apobec3, Apoc2, Apoe, Apol7e, Arhgap24, Arhgef3, Arhgef37, Atg9a, Atp5mc1, Atp6v0c, Bhlhe40, Btla, C1qb, Camp, Capg, Ccdc88c, Cd200r4,
Cd302, Cd44, Ceacam1, Ceacam19, Cebpz, Cep250, Cep70, Cep85, Cish, Ckb, Cks2, Cldn15, Clec2i, Clec4e, Colgalt1, Csf2rb2, Cx3cr1, Cyb5r4, Cyp4f16, Dennd4a, Desi1, Dgat2, Dpep2, Dusp5, Dusp7,
E2f2, Echs1, Eif3j1, Elovl5, Eno1, Eps8, Ezr, F10, F11r, Fam111a, Fam177a, Fas, Fastkd1, Fcgr2b, Fcnb, Foxn3, Fto, Gadd45gip1, Gapdh, Ggct, Ggh, Gm10359, Gm12070, Gm12671, Gm13081,
Gm16867, Golt1b, Gpld1, Gramd4, Gsto1, Guca1a, Gsr, Gvin-ps4, Gvin1, H4c17, H4c4, Hbp1, Hcst, Hgsnat, Hjurp, Hmgb1-ps8, Hmgb2, Hpgd, Hycc1, Ica1, Ifi213, Ift57, IL1F9, Il1r2, Il4i1,
Irak3, Itgb2l, Kcnip3, Klhdc10, Klhdc4, Klrb1c, Kmt5a, Kpna2, Lbr, Lcn2, Lcp2, Ldlr, Ldlrad3, Lpcat2, Lpl, Lsr, Lta4h, Ltf, Ly6a2, Ly6c2, Ly6i, Malt1, Map3k20, Map7, Mapk7,
Mapkapk3, Mcemp1, Mcub, Metap1d, Mettl23, Mmp8, Mob3b, Mogat2, Mpc1, Ms4a4a, mt-Nd3, Mtap, Mtus2, Ndufaf7, Nes, Ngp, Noc2l, Ear2, Nup35, Nxpe1-ps, Nxpe4, Oas1g, Oga, Orai2, Osbpl3,
Oxr1, Pacs1, Padi2, Padi4, Parp3, Pctp, Pdk1, Pid1, Pik3cg, Pilra, Pirb, Pnp2, Pop4, Pphln1, Ppp2cb, Mbp, Prkd3, Psmb5, Pttg1, Pxk, Pygl, Qpct, Rab3d, Rab5b, Racgap1,
Rad23a, Ramp1, Rbpms, Rcc2, Rcn2, Recql, Rmnd1, Rnf38, Rpl21, Rpl29, Rpl3, Rpl30, Rpl34, Rpl35a, Rpl5, Rprd2, Rps7, Rspo1, S100a8, S100a9, Sc5d, Scnn1a, Sh2d1b1, Sh3bgrl3, Skint3,
Slamf8, Slc15a2, Slc1a5, Slc38a1, Slc66a3, Slc68a1, Slc7a11, Slpi, Smpd5, Smpdl3b, Snapc5, Sod1, Spata13, Spn, Srp54a, Stard3nl, Sting1, Stk10, Stk25, Stk38l, Tarm1, Tcea3, Tdg, Tex261, Tiam2,
Tm9sf4, Tmc6, Tmcc1, Tmem123, Tmem14c, Tom1, Tpm3, Trim12a, Trim12c, Trim5, Ttc27, Ttll9, Tubb3, Uap1l1, Ugt1a7c, Vcp, Vill, Vnn3, Wfdc21, Whamm, Zfp367, Zfp871, Zfp991, Zfr, Znf41-ps

Down-regulated or lower (250):
Dnajc3, Nucb2, Gm7293, Csprs, Rpl35a-ps2, Mrpl48-ps, Gvin-ps5, P2ry6, Chi3l1, Gm6969, Wdfy1, Gvin5, Rps24-ps3, Mpeg1, Mybph, Bmp10, Rpl34-ps1, Gm12191, Gm13237, Gm14292, Gm10243, Gm13841, H4c18, Gm5900, Slc28a2b,
AC133103.1, Ntaq1, Ly6c1, BC002163, Gm5575, Slc7a7, Gm13394, Gm10163, Sp140l2, Hunk, RP23-179K7.3, Alas2, Gm4735, Gm6311, Rps2-ps6, Gm12222, Isg15, Ubb-ps, RP24-176A1.3, Treml6, Gm5898, Nlrp1b, Colec12, Gm2539, Ifi202b,
Supt16, Hba-a1, Gch1, Gm2666, Inpp4b, Slco3a1, Ms4a6d, Gm7993, Klra17, Hbb-bt, RP23-146N20.3, RP24-364D22.5, Tmem41b-ps, AC132444.1, Me3, Gm12663, Pdia4, Pdlim4, Hebp1, Pira2-ps2, Ethe1, Gm10182, Gm7951, Pcna-ps2, Hsp90b1,
GM13225, Usp21, Shtn1, Gm15459, Capn1, Rps2-ps10, Tmed1, Sdf2l1, Creld2, Tma7-ps, Gm7592, Psmc3ip, Aif1, Gnb1, Trf, Aldh1a2, Gatm, Tmem242, Melk, Gm44075, C1ql3, Gm2619, Gm8730, Anxa6, Gm10693,
A630001G21Rik, Gvin-ps6, Spata31e2, Ddhd1, Cap1, Ppfia4, Hyou1, Camk1, Gm10029, Inpp5b, Tdg-ps2, Clec4f, Trim6, Gm5150, Cox18, Maob, Pdia6, Tdg-ps, Gm4353, Gm15433, Ddit3, Mertk, Ddx51, Ndufa12-ps, Hbb-bs,
Gm7353, Tbcb, Rbpj-ps3, Zfp985, Gm11868, Svip, Gm10039, Maf, Gm14681, Sp110-ps2, Gm38050, Ifi44, Tnfrsf14, Csnk2a1-ps3, AC133103.2, Oasl1, Cd72, Ugt1a8, Ceacam10, Prrg1, Snx24, Gmppb, Hap1, Gm7609, Qsox1,
C1rb, Rps19-ps6, Rpl35a-ps3, Rpl3-ps1, Ear-ps5, AC168977.1, Tmem87a, Rpl35a-ps4, Emp1, Kpna2rt, Pira1, Acp5, 9830107B12RIK, Manf, Trabd, Gm6899, Gvin-ps3, Ceacam2, Cd93, Rps7-ps3, Gm28438, Dnajb11, Nod2, Atp6v0a2, Psenen-ps,
Pgam1-ps2, Jaml, Npl, Erdr1x, 2810025M15Rik, Dnajc16, Apol7b, Fam3c, Cst3, Gm21596, Insig1, Vcp-rs, Glo1-ps, Gm8797, Tpm3-rs7, Arhgef10, Gm3375, Gm6264, Parp11, Gm19791, Gm5828, Atp6v0c-ps2, Ly6a, Prnp, Ear1,
Gm7336, Ear-ps2, Anxa4, Trim34b, Rnps1-ps, Bglap3, Gm5855, BC049730, Sp140l1, Clec4b1, Hspa5, Adgrg5, Mx2, Gm5611, Rilpl1, Tesk1, H2af-ps2, Hdac1-ps, Nmral1, Erlec1, Eno1b, Calr, Rpl35a-ps6, Gm14542, Sft2d1rt,
Derl3, Plscr3, Arhgef12, Gm8615, Pira2-ps1, Gm8210, Cd177, BC094916, Myof, Fam234b, Ass1, AB124611, Sgip1, Timmdc1, Gm2427, Chp1, Srsf3-ps, Pira2, Gm6206, Fcgr1, Fmn1, Calml4, Ccl2, 1600014C10Rik, Inpp4a

Set: Detected Prediabetic Nod G7 GSE146452 1
Study: GSE146452
